# Cysteamine (hydrochloride)_RKO

Organism: Homo sapiens
Source: Harmonizome dataset Tahoe Therapeutics Tahoe 100M Perturbation Atlas
Set type: drug perturbation
Association: gene-drug perturbation associations by differential expression of gene following drug perturbation
Measurement: gene expression by RNA-seq

Cysteamine (hydrochloride) perturbation in RKO cell line (Tahoe Therapeutics)

Increased expression (100):
- PABPC1 (poly(A) binding protein cytoplasmic 1)
- POTEF (POTE ankyrin domain family member F)
- MCL1 (MCL1 apoptosis regulator, BCL2 family member)
- JMJD1C (jumonji domain containing 1C)
- SERPINE1 (serpin family E member 1)
- PHC2 (polyhomeotic homolog 2)
- RPS6 (ribosomal protein S6)
- SRRM2 (serine/arginine repetitive matrix 2)
- ACTG1 (actin gamma 1)
- RPL3 (ribosomal protein L3)
- CD68 (CD68 molecule)
- P4HB (prolyl 4-hydroxylase subunit beta)
- APLP2 (amyloid beta precursor like protein 2)
- EEF2 (eukaryotic translation elongation factor 2)
- RASA2 (RAS p21 protein activator 2)
- HMGA1 (high mobility group AT-hook 1)
- SGMS2 (sphingomyelin synthase 2)
- NDRG1 (N-myc downstream regulated 1)
- GAPDH (glyceraldehyde-3-phosphate dehydrogenase)
- PHLDA1 (pleckstrin homology like domain family A member 1)
- FLNB (filamin B)
- PSME4 (proteasome activator subunit 4)
- TSC22D2 (TSC22 domain family member 2)
- FOSL1 (FOS like 1, AP-1 transcription factor subunit)
- SHANK1 (SH3 and multiple ankyrin repeat domains 1)
- SHC1 (SHC adaptor protein 1)
- BRD2 (bromodomain containing 2)
- KTN1 (kinectin 1)
- MCTP1 (multiple C2 and transmembrane domain containing 1)
- RPS2 (ribosomal protein S2)
- CAPRIN2 (caprin family member 2)
- PTPN1 (protein tyrosine phosphatase non-receptor type 1)
- UBA6 (ubiquitin like modifier activating enzyme 6)
- SPTAN1 (spectrin alpha, non-erythrocytic 1)
- BRD4 (bromodomain containing 4)
- ABL2 (ABL proto-oncogene 2, non-receptor tyrosine kinase)
- ZFP36L1 (ZFP36 like 1 zinc finger CCCH-type)
- SMTN (smoothelin)
- CORO1C (coronin 1C)
- MYH9 (myosin heavy chain 9)
- ADAM9 (ADAM metallopeptidase domain 9)
- EGR1 (early growth response 1)
- NUP58 (nucleoporin 58)
- CREB5 (cAMP responsive element binding protein 5)
- RPS12 (ribosomal protein S12)
- KMT2E (lysine methyltransferase 2E (inactive))
- PCBP2 (poly(rC) binding protein 2)
- GLRX (glutaredoxin)
- RCOR1 (REST corepressor 1)
- HIVEP2 (HIVEP zinc finger 2)
- FHL2 (four and a half LIM domains 2)
- PPFIBP1 (PPFIB scaffold protein 1)
- EXT1 (exostosin glycosyltransferase 1)
- JUN (Jun proto-oncogene, AP-1 transcription factor subunit)
- AXL (AXL receptor tyrosine kinase)
- HSP90AA1 (heat shock protein 90 alpha family class A member 1)
- CCNL1 (cyclin L1)
- EEF1G (eukaryotic translation elongation factor 1 gamma)
- STC1 (stanniocalcin 1)
- RTN4 (reticulon 4)
- TM4SF19 (transmembrane 4 L six family member 19)
- KDM6A (lysine demethylase 6A)
- PPP3CA (protein phosphatase 3 catalytic subunit alpha)
- ZEB1 (zinc finger E-box binding homeobox 1)
- PPP1R15A (protein phosphatase 1 regulatory subunit 15A)
- RPL21 (ribosomal protein L21)
- MAST4 (microtubule associated serine/threonine kinase family member 4)
- PFN1 (profilin 1)
- ZNF292 (zinc finger protein 292)
- FLNA (filamin A)
- RPL27 (ribosomal protein L27)
- ECPAS (Ecm29 proteasome adaptor and scaffold)
- RPL8 (ribosomal protein L8)
- FAM120A (family with sequence similarity 120 member A)
- GOLGA4 (golgin A4)
- SEC24A (SEC24 homolog A, COPII component)
- RPL28 (ribosomal protein L28)
- UPP1 (uridine phosphorylase 1)
- ZNF638 (zinc finger protein 638)
- HSPA9 (heat shock protein family A (Hsp70) member 9)
- PICALM (phosphatidylinositol binding clathrin assembly protein)
- YBX1 (Y-box binding protein 1)
- ENTPD7 (ectonucleoside triphosphate diphosphohydrolase 7)
- SPRED2 (sprouty related EVH1 domain containing 2)
- P4HA1 (prolyl 4-hydroxylase subunit alpha 1)
- CSNK1A1 (casein kinase 1 alpha 1)
- EFL1 (elongation factor like GTPase 1)
- SET (SET nuclear proto-oncogene)
- AKAP9 (A-kinase anchoring protein 9)
- ANK2 (ankyrin 2)
- ANGPTL4 (angiopoietin like 4)
- VPS13B (vacuolar protein sorting 13 homolog B)
- RPS19 (ribosomal protein S19)
- SCAF11 (SR-related CTD associated factor 11)
- AKAP12 (A-kinase anchoring protein 12)
- TIMP1 (TIMP metallopeptidase inhibitor 1)
- KDM6B (lysine demethylase 6B)
- SESN2 (sestrin 2)
- PCM1 (pericentriolar material 1)
- UGCG (UDP-glucose ceramide glucosyltransferase)

Decreased expression (100):
HSPA5, DLC1, SEMA3A, ZNF438, MTAP, STAT1, RPS24, PTMA, RAD21, SSR3, RPL4, HMGA2, IFI16, ADAMTS6, LPP, ANTXR2, RPLP1, NPM1, PCNX4, NAP1L1, AHNAK, FRMD4A, RSL1D1, RPL35A, EIF4G3,
TTR, NAV3, SUPT3H, KDM3A, CAP1, TPT1, LAMB3, MATR3, CANX, SENP5, CALD1, TAS2R14, HSPD1, EIF3E, ACSL4, ZBTB20, RIGI, TMSB10, ARF1, RPL31, BZW1, PGK1, ARPC2, SP100, RRBP1,
RPS27A, ARL6IP1, CDK6, RPL30, SLC25A36, HNRNPU, ARHGEF28, GPATCH8, RPL7, SBF2, PSMB7, RPL6, CDK12, HNRNPK, SCLT1, PTK2, YWHAE, HNRNPAB, UBE3C, HNRNPA2B1, NR6A1, STK4, MAP4, DDX3X, TPM4,
HDAC9, CCT8, RPL34, BMAL2, MTHFD1L, RPL32, MYSM1, STAU1, HERC4, LARP4B, CCDC47, EIF1, NABP1, HMGB2, EIF3H, WNT2B, ARFGEF2, MON2, GNAS, MARCHF6, TEX10, ARHGAP22, KPNB1, MKI67, GNL3
